Gene list: Genes Up-Regulated By 3.2 Mg/Kg PDE10A Inhibitor In Cortex Of HdhQ175 Mice GSE89505
Species: Homo sapiens
Database: Enrichr library HDSigDB Human 2021
Study: GSE89505
Set type: gene signatures collected for Huntington's disease research
Resource: https://www.hdinhd.org/

Genes (93):
- ABCB11 (ATP binding cassette subfamily B member 11)
- AOAH (acyloxyacyl hydrolase)
- B3GNT5 (UDP-GlcNAc:betaGal beta-1,3-N-acetylglucosaminyltransferase 5)
- BARHL1 (BarH like homeobox 1)
- CCL27 (C-C motif chemokine ligand 27)
- CD1D (CD1d molecule)
- CFTR (CF transmembrane conductance regulator)
- CIMIP2C (ciliary microtubule inner protein 2C)
- CLEC4E (C-type lectin domain family 4 member E)
- CXCL9 (C-X-C motif chemokine ligand 9)
- DEPP1 (DEPP autophagy regulator 1)
- DMBX1 (diencephalon/mesencephalon homeobox 1)
- FAM151A (family with sequence similarity 151 member A)
- FAM209A (family with sequence similarity 209 member A)
- FAM209B (family with sequence similarity 209 member B)
- FBXO40 (F-box protein 40)
- FRYL (FRY like transcription coactivator)
- GALNTL5 (polypeptide N-acetylgalactosaminyltransferase like 5)
- GAST (gastrin)
- GBX2 (gastrulation brain homeobox 2)
- GLIPR1L1 (GLIPR1 like 1)
- GUCY1A2 (guanylate cyclase 1 soluble subunit alpha 2)
- H2AC4 (H2A clustered histone 4)
- H2AC7 (H2A clustered histone 7)
- H2AC8 (H2A clustered histone 8)
- HAO1 (hydroxyacid oxidase 1)
- HGD (homogentisate 1,2-dioxygenase)
- HJV (hemojuvelin BMP co-receptor)
- HMGB4 (high mobility group box 4)
- HSD17B14 (hydroxysteroid 17-beta dehydrogenase 14)
- IL1RN (interleukin 1 receptor antagonist)
- IL22RA1 (interleukin 22 receptor subunit alpha 1)
- ISX (intestine specific homeobox)
- KCTD16 (potassium channel tetramerization domain containing 16)
- KCTD19 (potassium channel tetramerization domain containing 19)
- KLKB1 (kallikrein B1)
- KLRC4-KLRK1 (KLRC4-KLRK1 readthrough)
- KLRK1 (killer cell lectin like receptor K1)
- KRT90P (keratin 90, pseudogene)
- LNPEP (leucyl and cystinyl aminopeptidase)
- LRRC14B (leucine rich repeat containing 14B)
- MAJIN (membrane anchored junction protein)
- MNS1 (meiosis specific nuclear structural 1)
- MPLKIP (M-phase specific PLK1 interacting protein)
- MUC2 (mucin 2, oligomeric mucus/gel-forming)
- MUC4 (mucin 4, cell surface associated)
- MYL7 (myosin light chain 7)
- NAGS (N-acetylglutamate synthase)
- NME8 (NME/NM23 family member 8)
- NOX4 (NADPH oxidase 4)
- NR0B1 (nuclear receptor subfamily 0 group B member 1)
- ODAD2 (outer dynein arm docking complex subunit 2)
- OR2A1 (olfactory receptor family 2 subfamily A member 1)
- OR2A42 (olfactory receptor family 2 subfamily A member 42)
- OR2T1 (olfactory receptor family 2 subfamily T member 1)
- OR2Y1 (olfactory receptor family 2 subfamily Y member 1)
- OR51E1 (olfactory receptor family 51 subfamily E member 1)
- ORC1 (origin recognition complex subunit 1)
- OSM (oncostatin M)
- OTOA (otoancorin)
- PHOX2A (paired like homeobox 2A)
- PLA2G2D (phospholipase A2 group IID)
- PRLHR (prolactin releasing hormone receptor)
- PRR30 (proline rich 30)
- PWWP4 (PWWP domain containing 4)
- QRFP (pyroglutamylated RFamide peptide)
- RETNLB (resistin like beta)
- RGS1 (regulator of G protein signaling 1)
- RIBC2 (RIB43A domain with coiled-coils 2)
- SERPINA3 (serpin family A member 3)
- SHCBP1 (SHC binding and spindle associated 1)
- SKA1 (spindle and kinetochore associated complex subunit 1)
- SLC28A1 (solute carrier family 28 member 1)
- SLC3A1 (solute carrier family 3 member 1)
- SLC6A16 (solute carrier family 6 member 16)
- SLN (sarcolipin)
- SPATA45 (spermatogenesis associated 45)
- SPDL1 (spindle apparatus coiled-coil protein 1)
- TCAM1P (testicular cell adhesion molecule 1, pseudogene)
- TCFL5 (transcription factor like 5)
- THEMIS (thymocyte selection associated)
- TICAM2 (TIR domain containing adaptor molecule 2)
- TIMD4 (T cell immunoglobulin and mucin domain containing 4)
- TMEM171 (transmembrane protein 171)
- TMIGD1 (transmembrane and immunoglobulin domain containing 1)
- TRAV8-1 (T cell receptor alpha variable 8-1)
- TRAV8-3 (T cell receptor alpha variable 8-3)
- TRIM31 (tripartite motif containing 31)
- TRIM63 (tripartite motif containing 63)
- TRIM69 (tripartite motif containing 69)
- TSGA13 (testis specific 13)
- UBQLNL (ubiquilin like)
- XKR4 (XK related 4)
